Gene list: V336Y Mitochondrial Ribosomal Hek293 GSE101503 1
Species: Homo sapiens
Database: Enrichr library RNAseq Automatic GEO Signatures Human
Study: GSE101503
Set type: genes differentially expressed between conditions of a GEO RNA-seq study

Up-regulated or higher (249):
ABHD12B, ACSL4, ALKAL1, ANXA2, APEH, APH1B, ARHGAP11A, ARHGAP17, ARHGAP19, ARHGAP29, ARID3B, ATRIP, ATXN3, AVEN, BAHD1, BCL6B, BEX5, C11orf96, C12orf76, C13orf42, C3, CA12, CALB1, CALCB, CALHM5,
CAMLG, CCDC12, CCL20, CCN1, CCN2, CCNB2, CCND1, CCNDBP1, CD44, CD55, CDA, CEP55, CHP1, CHST14, CIAO2A, CILP2, CITED2, CKS2, CLDN6, CMTM8, COL5A2, COPS2, CPEB4, CPT1C, CRABP2,
CTD-2287O16.1, CTD-2574D22.6, CTD-2587H24.4, CYP2C9, CYP4F3, DDX21, DEPP1, DLC1, DLK2, DMKN, DNAAF3, DNAJC12, DNAL1, DNMT3B, DOCK6, DSP, DTX3, DUSP4, DUXAP8, DUXAP9, ECH1, EEF2KMT, EGR1, EHD2, EHD4,
EIF1B, EML2, EMP1, EMP3, ERCC2, ESCO2, ETHE1, FBN1, FBXL7, FBXO33, FES, FGF19, FKRP, FOS, FXYD5, GABRP, GADD45G, GJA1, GJB7, GPR179, GRAMD1A, GREB1, HAPLN3, HHLA1, HHLA2,
HK2, IER2, IER3, IFI27, IGDCC3, IGF1R, IKBKE, IL32, IMPDH2, IRAK2, IRS2, ITPRIP, IVD, JPT1, JUNB, KBTBD8, KLF13, KLF4, KLRG2, KRI1, KRT17, L1CAM, LA16C-60H5.7, LACTB, LARGE2,
LCMT2, LEO1, LPCAT4, LRRFIP1, LRRK1, MAPK6, MARVELD2, MASTL, MEX3B, MMS19, MOSPD1, MRPS12, MSX1, MVP, MYC, MYO10, MYO1E, NBEAP3, NOB1, NOP10, NOS3, NPM3, NPRL2, NR2F2, NR4A3,
OCA2, OCEL1, OIP5, OTUD1, PARVB, PCSK5, PGM2L1, PLA2G4A, PLIN4, PNLDC1, POC1A, POLR1G, POLR3G, PPARGC1B, PRKCD, PROM1, PRTG, PSG4, PSPC1, QARS, RAC2, RASGEF1A, RHOB, RHOV, RNF122,
RP11-235E17.2, RPL13A, RPL14, RPL18, RPL18A, RPL24, RPL28, RPL36, RPLP0, RPLP1, RPS16, RPS26, RPS5, RPS9, RPSA, RPUSD2, RPUSD3, RRP12, RRP9, RUMY1, RUMY3, SARS2, SCAND3, SCGB3A2, SEC24A,
SEC31A, SELPLG, SEMA7A, SERF2, SEZ6L2, SFN, SGCA, SH2D3C, SHISA7, SLC13A3, SLC17A7, SLC2A3, SLC44A3-AS1, SLC6A3, SLC6A6, SORBS1, SOX11, SPG21, SPINT1, SPRED1, SYS1-DBNDD2, TANC1, TCEAL3, TEDC2, TF,
TIMP3, TMEM100, TNF, TNFRSF12A, TNFRSF8, TNNT1, TNXB, TOM1L1, TRIB1, TRIM71, TRPM4, TTK, TUBA1A, UBL7, UNC13B, UNC13D, USP17L4, UTP14A, VAMP8, VSIG10L, WDR74, YDJC, ZFTA, ZNF581

Down-regulated or lower (250):
MBTPS2, TTF1, HTR7P1, ELK1, AIF1L, SPACA9, ZNF91, SHROOM2, MAGT1, SCML1, PIBF1, ZNF229, C1orf74, PRRC2B, C1orf115, ARGLU1, MSL3, ZNF605, UPRT, TUBBP5, CASK, ZMYM3, CDH23, KRABD4, NPM1P9,
WNT7B, USP27X, CTPS2, VCF2, ST6GALNAC5, ADCY1, ZNF829, DNAJC15, KLF12, CLN5, SNX12, PQBP1, COX7B, KLHL9, UBQLN2, GK, COMMD6, NTMT2, ZNF83, GRIPAP1, ZNF382, PIR, RIMS4, FANCB, CCDC120,
SLC44A5, ZBED10P, ZNF329, NONO, ZNF506, MTURN, GNL3L, ZNF512, FBXL3, ZNF789, ZNF81, KIF1A, SMS, OTUD5, EXOSC2, GPR107, TAF9B, ARNT2, NDUFB11, SERTM1, APOOL, TMEM170B, USP51, ZNF10, ZNF836,
SLC35A2, FGD1, LMO7, ZNF544, MAGED2, DOLK, SLC71A3P, CHRM3, RLIM, EVA1A, GTF3C4, LGI2, TIGD7, NPTX2, AP000769.1, FNBP1, WDR45, ZNF84, ZNF525, POU4F1, GPR173, ZNF182, SPIN4, CLCN4, FOXO4,
RBM26, EBP, GPNMB, TRO, PHF8, PHKA1, ZNF548, SETX, ZNF442, NCS1, FTSJ1, ZSCAN18, SPIN2B, SLC25A48, RNF182, TAF1, GPM6A, ZNF26, ZNF876P, DACH1, POMT1, GEMIN8, TMEM106C, PDK3, SCML2,
GPKOW, PDHA1, HCCS, CLCN5, FUBP3, TFE3, ZC4H2, ALDH5A1, CACNA1B, ABCB7, WNK3, LONRF2, RTL5, HDAC6, CYP2J2, SYNJ2, TSPYL2, KIF4A, WWC3, CYP4F32P, RAB38, CDC27P1, MAGED1, RP11-9J18.1, ATP6AP2,
SP110, RAI2, PHKA2, RAB11FIP1P1, NACC2, LAS1L, OBI1, ZNF271P, PDZD11, PTPA, POLA1, HOOK1, SLC9A2, SEL1L3, PIM2, SLC9A7, WDR5, TBC1D4, TSR2, LRRC61, PRDX4, PARP12, MGST1, DYNLT3, ZNF222,
RFLNB, P2RY8, PRRG1, BORA, EFCAB6, FAM156A, ZNF268, ZNF284, NUP214, IQSEC2, ZNF808, ZNF433, FAM78A, NUP188, SNED1, GYG2, SURF4, PGK1, ATP7A, RNF144B, TMEM203, TOR1B, PIGA, RPS3AP24, MOSPD2,
MSN, ACTR3C, NUDT11, KLHL15, AMER1, TTC39A, SLC16A14, PRPS2, DOLPP1, RP2, ZNF891, APEX2, MED22, TUB, APOO, ZNF700, TOR1A, LRRC8A, RAPGEF5, UCK1, CNOT9, LDLRAD4, YY2, YIPF6, CHM,
UXT, CNTNAP2, BRD3OS, HS3ST1, JADE3, ZNF563, KCTD7, IFIH1, ZNF514, TSC1, HNMT, DDAH1, ZFP28, DDX31, DIS3, HSD17B10, C9orf78, ZNF529, EDNRB, SLAIN1, ZNF606, KIAA1549L, PPP1R14BP3, ACVR1C, MIGA2
